Organism: Mus musculus (genes given as human orthologs)
Source: Harmonizome dataset RummaGEO Gene Perturbation Signatures
Set type: gene perturbation
Association: gene-gene perturbation associations by differential expression of genes across RNA-seq samples from NCBI GEO
Measurement: gene expression by RNA-seq

Increased expression (837):
S100A10 ARHGAP10 RPS19 NDUFAF7 CLDN1 THRA BEX4 SLC16A1 TENM1 TSPAN9 LEO1 ITSN1 PGLYRP2 HEXA BSG ARHGAP18 PARP2 CNNM1 PLPP6 SAE1 CHRM3 NR6A1 HSPBP1 CCNI SLC22A15
BST2 SEPTIN9 KIF1C ZFP36L1 NABP2 PIGH TC2N SLC16A2 PEBP1 FSAF1 RAB32 TCTA SPINT2 RAB11FIP4 FHIT PCED1A NR2F6 MSTO1 PRDX3 EI24 RAD54B DDX17 LARP1 MAPKAPK2 DNAJC7
CDX4 MAP4K4 DBI LEPROTL1 RBPJ TELO2 CTSZ PCDH1 STRADA STX4 NPTX1 COL4A2 SLC30A10 CNNM3 MOCOS TMPRSS6 SERPINA7 BICDL1 CDO1 NAT9 LCE6A FPGS CLIP2 SPSB3 PSMD11
MRAP UBE2U FN3KRP BTD FAM151B ABITRAM FAM89A HACL2 RND1 SPINK5 NAGLU CPQ EID1 CCDC166 RPL4 SPRING1 RAF1 RPL30 ENTREP2 PGLS MMP19 SLC27A4 COX14 MANBAL FAM219B
ITM2C CTF1 MAB21L2 YBX3 VXN ZNF446 CYP4F22 DYNLRB1 CIMAP1B SRC PLPP1 C2orf68 UCK1 TRAPPC6A LRRC56 SYCE3 CIB2 TJP3 ADAMTS4 EFNB1 NECTIN1 MAB21L4 C11orf71 AGPAT5 ABHD12
WRAP53 NTPCR DCDC2 SLC17A4 NICN1 CLTA MGAT5 SLC13A5 NUCB1 MTERF4 DESI2 DNLZ CRY1 P2RY14 ARL4A PPP1CA HABP2 PCCB GNPAT ARPP19 LRRC1 TMEM181 ATP6V1G2 COL4A5 TRPT1
PON1 CSRP3 PPM1B RPL31 TMX2 STARD13 ZNF652 FMNL2 LCMT2 PYGL DNAJA4 RPLP1 SGPL1 EEF1G CX3CR1 ABCA2 BAIAP2 LRP5 TCEAL8 TMEM266 HAPLN4 PRKACA NOXO1 PARP9 EIF4B
DYNLL2 RPL14 PID1 TP53BP1 P2RX3 BCO2 TMPRSS2 AGXT2 PTER KPNB1 SMARCA4 HINT2 STT3B CCN4 WDR90 CMPK2 HRK PPP2R1B SLC25A48 RPL3 OSGEP TAFA5 UQCC3 RPL6 ELAC1
PRKCSH CAMK2D AAGAB CBLN3 FBXW5 MAGEH1 THOP1 DPP9 ASCC1 ABRAXAS2 ACAD8 NAXE TTYH2 RPL9 SYT11 POLR2G DHRS7B DENND2B NT5M HTATIP2 CHKA RHPN1 LSM2 CDKN1A NAXD
PHOSPHO1 CEP72 COPZ1 MGMT GGCX SLC26A4 EPS8L2 OXA1L LSM11 DIAPH1 SOX4 IGF2BP2 MKS1 PSMC1 SLC20A2 TYMP AP2B1 ELP4 LIPT2-AS1 ZNF692 BCL7C TSPYL4 BCAP29 ALG14 SLC66A2
ITIH2 FAM20A ZCWPW1 CORIN ST3GAL1 RPL36 RPL7 NACC2 PPARD TARS1 CP ADRA1B WDTC1 CRYZ NHP2 COQ8A TMIE FGA C6orf118 MRPL44 SCAND1 CD164 HS1BP3 RAD9B TOMM34
N4BP3 TUBB2A TSR2 ANP32A CKS2 ASAP2 ATP6V1F HSD3B7 HNRNPA0 RPL8 HDAC10 NPNT BHMT NHLRC1 DDC LOXL4 SLC67A1 EIF3I FZD5 METTL23 PIGR RPS4X GLI4 MTNR1A COL18A1
RNF141 GALT ELOVL5 HEBP1 C5orf15 ERP29 CD81 DCAF11 ASGR2 PLA2G12B CEP41 OAZ1 MYBPC2 KLHL22 DLG3 CARS2 ABCC3 PSEN2 DTX4 WDR91 TAB2 MMP9 MTCH1 CLPX LRRC51
AGPAT3 CHPF2 GALNT10 SLC1A4 C2CD2 RNF121 WRAP73 BLOC1S5 C6orf89 LMO2 CD9 ZNF385A IQANK1 LMO4 TINAG TRAPPC4 LRPAP1 TIMM17B HECTD2 RFXANK UBXN1 DHX32 RPL18A VPS26C ASAP1
PKD2L2 F12 RABGGTB LAMP2 ABCB11 CCDC12 NAT10 CALD1 KDELR1 SLC25A35 XRCC1 TUBA8 TOX2 ISOC2 ARSG RPA1 PNP CAPN3 PFDN5 APPL1 NACA ARMC9 PNKD IFNAR2 SDC2
HFE ERGIC1 C15orf40 UROS MAST4 ERI3 DOLK EMC10 SMARCD1 INSIG2 PYROXD2 PHB1 INCA1 ABTB2 MCU LRFN3 SPATA22 SFTPD ELMO1 PSMD2 FAM110A RING1 GRAMD1B APOH DDRGK1
SLC17A1 CDK6 MAD2L2 KYNU PGAP2 AMDHD1 SH3PXD2A TTC38 WNT5A NCKAP5 DHRS3 NPAS2 FNDC4 SMPD2 ZNF775 CS MICAL2 NFASC MAPKBP1 MDP1 SBSN ANKRD39 PLIN2 ORAI3 MRPS16
ARHGAP24 SUMO3 EVA1C COPS9 POMT1 PLG CCDC124 GGCT CLDN2 MAGIX NFKBIL1 RNF144A AGMAT NOSTRIN ATP6V1B2 AP1M1 KLHDC7B B3GAT3 CLUH CRYBB1 MPPED2 GASK1A SMCO4 MED12L UBE2E2
WDR1 IL4R BRK1 SRGAP3 RPL22 PEX11G AAAS STK39 LOX ANKRD23 RPL36A CDIN1 ASB4 FAH RDH10 PDSS2 DNMT3B TCEA2 SACK1H HAO2 SMO DCTN5 MAEA LEAP2 LY6E
SPON2 RPL13A VPS28 RPS26 HRH1 ZNF524 DEF8 ITPK1 DENND1A DCTN6 RPS8 NAV2 PCBD1 RNF149 TEX2 TFCP2L1 SEPTIN11 ANTKMT CD93 UBXN8 SAMD10 PTPRF CNP LRRC8D NCALD
PAXX ELFN1 RASSF5 CTSF LLGL2 BRI3BP RPS3A CASP2 NIBAN2 COX7A2L ATP4A DAGLB FIGNL2 SNTB1 SLCO2A1 TOP1MT SIL1 ITGA6 MIMS2 HGD RPLP0 C1orf216 THNSL2 PPP2R1A FAM222A
TRMT9B PPM1H ENTPD2 MCRIP1 LGALSL SRMS SERINC2 LHPP PABPN1 ADISSP HDAC6 BRD3 GGA2 AMT TTK LGALS1 C8orf33 SHFL TNFAIP2 C1orf50 PTPA SLC25A15 DPH6 NTRK2 PLEKHJ1
ITIH5 PTPN9 ANXA5 PDE7B APOF SLC4A4 CHIC1 PARVA MALRD1 STX1B TTLL12 SERPINF1 ANO10 PROSER2 GAS7 POLD4 UBQLN1 LARGE2 PTTG1IP DKK3 INAFM1 DUSP12 PPIL1 THYN1 SNRPA
POU6F1 SLC18A1 TARS2 SCO2 OPN4 ARHGEF19 ZER1 VTCN1 SMARCAL1 COL12A1 EEF2 TPRA1 ATP2B2 JPT2 FARSB APOA2 TUBGCP2 LBP CISD3 SRXN1 SMIM19 HAUS5 ADPRS BTG1 PEX39
PDGFC BLCAP ASIC1 SLC46A1 ADCY1 RPL23A GPIHBP1 CIMIP3 ID4 TOR3A MDFIC2 RAB1B FKBP1A NUDT1 HDAC11 AASDH ANGEL1 MTCH2 SCAMP5 SPINK1 MEGF8 STOM DDAH1 DHRS9 RPS16
LECT2 HEBP2 RPL27A AP2A2 MPZL1 SDC1 PNRC2 CBS RAD9A EXOSC9 MREG ADAM11 SIPA1L1 PRDX1 SNAPC2 FUCA1 ASPSCR1 RHBDD3 TSPAN14 CREG1 SERF1B RPS15 RPL23 LPL ZC4H2
PHLDB3 LGALS9 ACTN4 TMEM218 ITIH1 PTK6 MPPE1 DAPK1 RPS2 PANX2 ALKBH7 KLHL26 COPS6 GFOD1 FEM1C GLDC LY6D NMRAL1 SCN4B SUB1 PDK4 DRAM2 MAB21L3 PNPLA7 MTHFR
PNKP ETHE1 NET1 GJB1 FANCG ATP11A MSANTD1 SGSM2 C18orf32 FAM181A POFUT1 C3orf18 RORC GTF3C5 PPDPF TMEM147 DDHD1 ST6GAL1 RTCB CRIP2 ACER1 LASP1 DHRS13 LSM7 PDE9A
LAGE3 DBNDD2 POLD1 AVPR1A RECQL4 SUOX TRIM2 SCCPDH GPC4 PXDN SNX8 PCSK5 MRPS12 FGG WASHC2C LIMCH1 TMEM176A PI4K2A ATF5 SDR39U1 POP1 ENTPD6 FAAP20 PNRC1 GLIPR2
FAU IRS2 AGXT GATD1 DUS2 GCKR ALDH16A1 SOX9 RPL13 TMEM176B BMAL1 TMEM238 PATJ SMAGP SLC15A3 NIPSNAP1 RABL3 GLO1 BHMT2 SIGMAR1 SCARB1 ITIH3 ZNF622 REPIN1 WWP2
GRK5 HR MAGEE1 GFER ST6GALNAC3 LAMTOR1 PMM1 DPCD ACOT6 VSIG10 OAT ADCK1 FAM53B CILP LIPC CTC1 TMEM139 DDIT4L AGT SNUPN STK11IP CTSL RPL17 GRIK5 RPL21
CHMP4B NDRG1 NEU2 SELENOI PDLIM1 TMEM250 TP53I13 CLCF1 RSAD2 PTGER3 GSTK1 ARAF STX7 SLC39A8 TPRG1L HACL1 IGSF11 CEPT1 CCNJL TBC1D22A SRCIN1 SLC13A3 ADGRF1 GFOD2 S100A16
PPOX EXT2 ZNF839 TJP2 B4GALNT1 LGALS3BP COMMD7 PLEKHB2 CA5B CNNM2 NEU3 ATG101 CCDC138 SZT2 CTH METAP1D WDR41 CROT RPS5 SGCZ MICU1 DCTD PPM1F RFX4 RFC2
FBXO44 SERPINF2 NUP85 RAB36 AKT1S1 COQ10A CDCP1 SLC68A1 SLC35H1 MRPL52 PYURF APOC3

Decreased expression (599):
NRG4 SNX13 RNF19B BMPR2 RASA2 ARHGAP21 SLC35A3 PHF3 SIPA1L2 COQ10B PER3 ZFYVE9 HOMER2 SNX10 GNE ACSM5 LRP4 TOB2 SFRP5 RGS16 DMRT2 PTPRD BNIP3 LPIN1 ACO2
UPP1 TSPAN4 TNFRSF19 PIK3R1 MYCN PCSK4 P2RY1 MYO1C PPARA PDXP MAP3K5 ZCCHC24 LPGAT1 YOD1 CLN8 NR1I2 RASGRP2 DNAH3 TIMP3 ZNF654 ACOX1 TRPM7 SMIM22 B4GALT5 SOCS4
EIF4E3 TKFC FBXO31 BHLHE41 BRPF3 FGFR1 LMTK1 NR1D2 EPAS1 MFF ADRB3 SDS ALPL PPARG CCP110 SEC61A2 CYS1 C1GALT1 SPRY4 ADAP2 PIK3C2A SMG1 BLNK MS4A14 CDC37L1
DDHD2 EEF2K SLC13A4 SLC38A2 MTHFD1L ROCK2 NMNAT2 SACK1A AFF4 GAS2L3 NOCT NHERF1 ADGRG2 SMIM5 CRIM1 UBR2 HMGA2 ACTN1 PRG4 CNMD DCLRE1A AACS UVRAG NMRK2 MAP6
GBE1 RHBDD2 ISYNA1 SEC31B HAMP ADARB1 PCK1 PDPR CHD1 EEIG1 KLHL7 IRX1 GALM FMR1 APBB3 PAQR7 COBLL1 IL1R1 SFT2D1 PPP1R1B PIM3 CHDH MTM1 RIF1 PNPLA8
C1orf116 DGKH DUSP1 ASAP3 COL27A1 AZIN2 ROCK1 SLC16A12 GHITM YAF2 CAPN10 PBRM1 PPM1A MAP3K6 PSMA1 MAP3K2 KLF13 SOS2 USP24 GCC2 ETV3 NABP1 MTSS1 MBD1 TFF2
CHD9 HYCC2 CDKL2 KALRN OR52H1 COX7A1 NMRK1 HNMT ZNF750 RPS13 ANKRD12 TAOK1 FGFRL1 CYP46A1 MYO18A NCOA3 NARF PRODH2 XIAP PPIP5K2 MAFF HERPUD1 PEX11A STIM2 BCORL1
GREM2 TP53INP2 POR NREP ZBTB20 FAXDC2 CHM IFRD1 GDE1 FAM117B CPED1 PDHB SLC39A5 KIRREL2 DBF4 TOPORS CNTFR BRD1 GOLM2 ERLIN1 STEEP1 DGAT2 COA6 CDHR5 GCK
PACSIN2 TMC7 WFDC2 GABBR2 MED14 CPSF4L EPHA1 CLMN HLF REV1 CEBPB LY75 NHLRC2 CNN3 USP25 GCNT4 SIRT1 ATRNL1 HCN4 NR1D1 CPXM1 GPT2 CUL4A TNFSF12 LYZL4
PRSS8 KMT2E S1PR5 JADE1 AQP11 OLFML1 NAA60 FECH ATG3 GLRX MKNK2 HES6 SLC25A51 SETD2 PROCA1 TFDP1 CPEB3 SF3B1 SUMO1 SLC4A8 PHLPP2 CAMK2N1 TCEA1 PFKFB3 TCIM
OGT SYDE2 MACO1 USP2 NR3C1 UPP2 MAFB SMAD4 LONRF1 MBNL2 TGFBR1 CIART PALS1 SLC17A2 MARVELD1 PLCE1 RBM41 DST PELI2 DDX5 PSD3 NAMPT TMTC4 HKDC1 ATP11B
PDHA1 FOXO3 FKBP5 OSBPL3 MIGA1 BNIP3L GAB1 ZBTB11 SYNE3 ZMYM2 SMAD9 MC3R IREB2 KLF10 KDM5A AHCY GTF2A2 BCO1 CIPC GPRIN3 TOLLIP RRM2 UNC79 ATRX QSER1
PGM2L1 OSBPL5 SYTL1 RAD21 SON ATM MGA YES1 PLK3 FGFR3 GYS2 MTMR1 STK35 NTRK1 PRKAA2 SH3GLB1 RNF186 PKLR MCM10 CRYBG2 SMARCA2 UBR5 RSBN1L CPT1A TDO2
USP9X TNRC6B DNAJB6 GALK1 SYNE2 ASL CALN1 TMPRSS4 ANXA11 AQP4 LUC7L2 CPNE2 SLC37A4 CHRNA9 HSPB1 PREX2 MIB1 CHUK N4BP2 FNIP1 ELK1 ANKRD28 RIPK4 PDE10A SOX12
TIAM2 PGAP1 PDE3B NUFIP2 KLF3 ARHGEF26 KCNAB2 AS3MT VAC14 STMP1 EPOP MORC3 SPC25 RALGAPA2 VEGFA SH2B2 ZBTB44 ARFGEF1 SLCO1B3 PICALM EML5 TNS2 FCHO2 IVNS1ABP KCNK10
P4HA2 KLHL11 ALB MAPK8 TRIB1 RAP2A GRK4 PCP4L1 UNC5B CCNE1 PAIP1 SLC13A2 AK4 TNNC1 SLC40A1 CHD7 GLCCI1 MME RBM25 ACVR2B TMX3 BDNF PTP4A1 ZDHHC2 ERBIN
BMP4 OTUD4 MEF2A FAM47E SMC6 RNASEH2B ANGEL2 PFKFB2 PRPF40A NR1I3 USP53 TOR1A KLHL21 XKR9 UTRN TOP2B RANBP3L ATP13A3 DYNC2H1 KCNK5 MAN2A1 TMF1 LCOR HOOK1 FBF1
PKN2 TGM1 ULK1 FHAD1 PANK3 MFSD2A RUFY4 SVOP KRT23 SEC23A PLCG1 JUN DENND1B STAG2 SSPN RASAL2 RNF19A NDEL1 ASCC3 HSD11B1 THRSP PIKFYVE RICTOR AKAP9 NDFIP2
EP300 AZIN1 PITPNM2 WEE1 BRIP1 SAR1B MBNL1 INSYN2B ARL5B INMT ACVR2A YTHDC2 CCN6 SLC2A2 LIN7C GEMIN2 SELENOP SYNE4 HNRNPLL RAB3D KAT2B DIO1 PI4K2B SLC25A32 PERP
WWP1 ETNK2 CPA6 PREX1 TNFRSF1B NUDT12 ELL2 LMO7 CSNK1G3 GNG12 ATP1A1 P2RY2 TCF20 HHIPL1 TSC22D2 SERPINE1 BAIAP2L1 AUH MMP15 CDH19 BBOX1 CNOT12 TTLL8 CXCL12 MPC1
RB1CC1 BMF MAPRE2 MIER1 IL15RA ABHD6 SSH2 ADH1C PIK3CB EFHD2 ZNF609 SEC24A WNK4 MAPKAPK3 ACBD5 AGGF1 USP1 COBL VCAM1 TTC39A APC CXCL9 TEF GDA NHSL3
PARP4 MIA2 TBC1D15 CHN2 OSBPL1A NGEF SLC10A2 IL12RB1 SAA4 PRRT2 INTS8 ZFP91 DACT1 TSPAN12 SEL1L3 RYK FAM234B MAN1A1 TNKS2 RBM47 SMYD1 GPCPD1 ST3GAL5 FGF1 DOCK5
ZNF644 NAB1 NBEAL1 SLC25A5 ARHGEF16 DIPK2A TPM2 CCNYL1 VPREB3 RPS6KA1 NDFIP1 MAP2K3 ARHGAP5 HSPA2 CLCN2 DCUN1D3 SLC12A7 AK2 EFCAB3 KANSL1L CCSER2 KDM7A PDXK ENHO FMO5
LYPLA1 SORD ITCH PRNP SLC6A9 GPR146 DBP TUT4 SLC2A5 IL17RB DECR2 SMIM1 VPS13A POLR2B MIA3 NAALADL2 MECP2 EMP2 TNPO1 SANBR SERPINE2 EXTL1 RUNDC3B INO80D

Gene list: GSE70499_5_v_7_bmal1_mouse
wt zt12 strain/background c57bl/6 /variation sex age weeks weight gram cage number liver sample collection time vs ko strain/background c57bl/6 /variation bmal1 sex female age weeks weight gram cage number liver sample collection time (RummaGEO, )
Study: GSE70499
Link: https://rummageo.com/term-search?q=GSE70499
